Gene set: BRD-K29974036
Species: Homo sapiens
Database: Harmonizome dataset LINCS L1000 CMAP Chemical Perturbation Consensus Signatures
Set type: small molecule perturbation
Association: gene-small molecule associations by differential expression of gene following small molecule perturbation
Measurement: gene expression by L1000 assay

Increased expression (4):
- AKAP7 (A-kinase anchoring protein 7)
- MMP19 (matrix metallopeptidase 19)
- CD38 (CD38 molecule)
- ENTPD3 (ectonucleoside triphosphate diphosphohydrolase 3)

Decreased expression (14):
- POLR2I (RNA polymerase II subunit I)
- ZXDB (zinc finger X-linked duplicated B)
- TGFBR2 (transforming growth factor beta receptor 2)
- GTF2F2 (general transcription factor IIF subunit 2)
- DFFA (DNA fragmentation factor subunit alpha)
- COX6B1 (cytochrome c oxidase subunit 6B1)
- RGS13 (regulator of G protein signaling 13)
- EIF3K (eukaryotic translation initiation factor 3 subunit K)
- IREB2 (iron responsive element binding protein 2)
- LINC00939 (long independently transcribed non-coding RNA 939)
- VIP (vasoactive intestinal peptide)
- ITGA2 (integrin subunit alpha 2)
- FGD6 (FYVE, RhoGEF and PH domain containing 6)
- HNF4G (hepatocyte nuclear factor 4 gamma)
